Organism: Homo sapiens
Source: Enrichr library LINCS L1000 Chem Pert
Set type: genes differentially expressed after treatment with a drug or compound
Resource: https://clue.io/

Up-regulated or higher (40):
- PKP3 (plakophilin 3)
- ASRGL1 (asparaginase and isoaspartyl peptidase 1)
- CTBP2 (C-terminal binding protein 2)
- CEP97 (centrosomal protein 97)
- DLEC1 (DLEC1 cilia and flagella associated protein)
- HESX1 (HESX homeobox 1)
- ITGA8 (integrin subunit alpha 8)
- MVB12B (multivesicular body subunit 12B)
- SMC1A (structural maintenance of chromosomes 1A)
- ITGA2B (integrin subunit alpha 2b)
- BUB1 (BUB1 mitotic checkpoint serine/threonine kinase)
- IFNA2 (interferon alpha 2)
- PODNL1 (podocan like 1)
- CDC42EP1 (CDC42 effector protein 1)
- IL6ST (interleukin 6 cytokine family signal transducer)
- ADH5 (alcohol dehydrogenase 5 (class III), chi polypeptide)
- ABCA1 (ATP binding cassette subfamily A member 1)
- SYNGR3 (synaptogyrin 3)
- ITCH (itchy E3 ubiquitin protein ligase)
- SLC5A6 (solute carrier family 5 member 6)
- OPLAH (5-oxoprolinase, ATP-hydrolysing)
- CALM1 (calmodulin 1)
- DTL (denticleless E3 ubiquitin protein ligase adapter)
- APOOL (apolipoprotein O like)
- ERVMER34-1 (endogenous retrovirus group MER34 member 1, envelope)
- RBM15B (RNA binding motif protein 15B)
- TRPM3 (transient receptor potential cation channel subfamily M member 3)
- NUDT21 (nudix hydrolase 21)
- OXA1L (OXA1L mitochondrial inner membrane insertase)
- CACNB2 (calcium voltage-gated channel auxiliary subunit beta 2)
- ZNF821 (zinc finger protein 821)
- IL1R1 (interleukin 1 receptor type 1)
- ETF1 (eukaryotic translation termination factor 1)
- GYS1 (glycogen synthase 1)
- JPT2 (Jupiter microtubule associated homolog 2)
- HUS1 (HUS1 checkpoint clamp component)
- PMAIP1 (phorbol-12-myristate-13-acetate-induced protein 1)
- ERGIC3 (ERGIC and golgi 3)
- RRP8 (ribosomal RNA processing 8)
- HADHA (hydroxyacyl-CoA dehydrogenase trifunctional multienzyme complex subunit alpha)

Down-regulated or lower (12):
CEND1, DAXX, PGAM1, DYNLL1, IGHM, ADCK2, IGFBP1, MYO10, BLK, PPID, ADAR, ODAD2

Gene set: CPC016 NPC 24H-nbi 27914 hydrochloride-10.0
